# DHX8

Organism: Homo sapiens
Source: Harmonizome dataset CM4AI KOLF21J CRISPRi Gene Perturbation Atlas
Set type: gene perturbation
Association: gene-gene perturbation associations by differential expression of gene A following perturbation of gene B
Measurement: gene expression by RNA-seq

DEAH (Asp-Glu-Ala-His) box polypeptide 8. This gene is a member of the DEAH box polypeptide family. The encoded protein contains the DEAH (Asp-Glu-Ala-His) motif which is characteristic of all DEAH box proteins, and is thought to function as an ATP-dependent RNA helicase that regulates the release of spliced mRNAs from spliceosomes prior to their export from the nucleus. This protein may be required for the replication of human immunodeficiency virus type 1 (HIV-1). Alternative splicing results in multiple transcript variants. [provided by RefSeq, Oct 2014] (NCBI Entrez Gene Database, 1659)

Increased expression (381):
CPA6, PPARG, FRMPD4, ERV3-1-ZNF117, RTN4IP1, RNF166, EFCAB5, PANK4, VPS18, CNBD1, TRIM58, CACTIN, CA10, ZNF799, DNAH17, TOP3B, RARA, ZNF350, ADM2, CLDN23, TACR1, TIGD2, ADH6, TENT5A, APBA3,
FHIP1B, CYP27A1, ZFTRAF1, IL13RA1, SETD7, PLA2G7, IQANK1, RIPOR3, EBF1, ENDOV, PREX1, DYDC2, CHST3, DALRD3, NPRL2, PRTG, PPP1R9B, TCL1A, PTGES3L, LILRB3, ESRRB, NEU4, CRB1, ZDHHC1, SYNPO2L,
TIRAP, IQCC, PCDHB4, SUV39H1, SLC25A48, CPT1B, ATG9B, GLUD2, CACNA1E, C6orf52, CUBN, HYKK, SEPSECS, COL15A1, GNRH1, RNF6, CRYGN, MPI, PRDM11, BMP1, HLA-DQA1, SULT6B1, HMX2, IKZF2, FAM181B,
RTP1, RXRB, SERTM1, CFAP57, EXOC8, GMNC, IFI6, TFR2, SERF1A, H2BC10, TRPV4, RAPSN, ADAMTSL2, ABCG5, FAM110A, MGARP, FSCN3, DZIP1L, GLRA2, SPNS2, RGPD1, SMIM3, CD68, CR1, DLX4,
PLA2G10, TMEM120A, ZCWPW2, OPRM1, FKBP2, GPR35, SEMA4G, ELOVL2, LEAP2, APOBEC3B, ASB2, ADORA2A, AMOT, PILRA, DUSP18, GDF5, MYOCD, ABHD13, BARX1, TUBGCP6, C6orf47, GSDME, LOC114841035, HEMK2, LOC124902436,
C10orf143, H3C13, H3C7, DHFR2, CFAP97D1, ERFE, ETFBKMT, POU2AF3, CARMIL3, SPACA9, CRYZL2P-SEC16B, ATPSCKMT, MYORG, TRMT1, ARHGEF33, KBTBD12, HDHD3, COL19A1, ZNF582, TMEM145, PLEKHG4, ZNF284, ABCC8, SNX22, MYO7A,
NECAB3, FMNL1, PROKR1, NPPC, EXO5, PLAGL1, ST8SIA3, EFHB, SCRG1, PDE1C, GDF15, HBQ1, ZNF578, PRKCD, RERG, ACP2, VASH1, HCN3, FCGR2A, FAM78A, SPDYE18, POMC, SAXO1, PCDHA6, PXDNL,
OR8A1, NPB, GOLT1A, NAALADL1, PRSS3, SLC9B1, DUOX1, KLF4, MCAM, TMED6, CDH15, SLC29A3, LMOD2, RRH, RGCC, CCDC73, ZNF83, GADD45B, LETM2, PLA2R1, UBAP1L, KPNA7, DIABLO, KCNC1, PKLR,
CYP46A1, CPZ, HTR2B, JMJD4, DCAF12L1, FICD, FBXO31, DACT3, ATP6V0A4, ZNF2, DDX60, IGSF6, MXRA8, ZNF383, NOTCH4, INSL6, ZNF418, EXD1, ADCY10, CDC42EP5, RSPH9, ZNF605, CCDC78, EVI2B, GJC3,
FBXL14, PTCH2, NR1D1, NMBR, MAP1LC3B2, KCTD13, RIPPLY3, ZC3H12A, COL9A2, ZGLP1, LRRC7, FCRLB, PLAC1, MYO15A, ACOT11, CTSK, ATP10A, LHX8, PLCD1, ANAPC2, KCTD19, CHST4, FGF9, COL12A1, PADI1,
SGSH, AGBL5, TICAM1, CCDC74A, SULT1C4, ADM5, SMIM1, TESK1, FAM114A2, TNFRSF10D, RNF222, GH2, PPEF1, ZFYVE19, NTNG1, KCNK15, WAS, LRTM1, RHOB, RBP7, MAFF, EYA4, CD36, APOA1, CLEC2L,
TFCP2L1, NLRP12, SGMS2, SCTR, CKAP2L, IL32, NR2E3, TRIM21, C3orf49, DNAJC28, RAB3IL1, NKD2, WDR72, SUN2, SLC27A3, IL12B, CD177, NQO2, RPS15A, E2F6, SIGIRR, NRM, ANKRD24, ZNF710, TAF5L,
FOXM1, NT5C3B, PCED1B, LMBRD2, EPHB2, C14orf93, CIMAP3, SCYL3, TMPRSS9, TIPE3, UQCRHL, PPP2R5B, UBALD2, CTSA, ZNF737, ADSL, ULK1, MTFMT, TCEA1, PLP1, ZNF660, SH2D5, CEBPD, NOP2, USP8,
ZNF860, NFATC4, SBF1, RGL1, GPATCH11, GPR161, ICE1, TXNL4A, ZNF121, GOLPH3L, NRXN3, PRIM1, ZNG1A, TBL1X, RNF175, NOB1, WFDC2, CCNH, ATG10, BAZ1A, UBE2M, ING4, TRAPPC3, KPNA3, TOMM40,
SBK1, RRN3, PPP1R35, GABPB1, BANP, CCNB1IP1, SMARCAD1, NARS1, TRAM1, IDH1, NAA38, ABHD5, IFITM3, CHMP4B, DAPK2, PCLO, SCAF1, SMIM15, ZNF687, SYNPR, ZNF516, FBXO41, ALKBH3, AFF3, ZBTB17,
NMB, RFX2, PRRG4, ZIK1, ABHD6, SNX30

Decreased expression (172):
SH3BP1, CDCP1, TTYH1, ERI2, TRIM45, UBOX5, WDR81, TK2, CD302, GALNT16, MXD4, VPS9D1, BTN3A1, KLF16, CELF4, CABP1, UBE2D4, KCTD7, CPOX, FAM89B, NAPG, DBNL, TTC8, TNFAIP2, NAALAD2,
DERL3, TXNDC11, ZNF564, RUMY2, NEFL, CTDSP1, TNK2, SCGB2B2, RGS7BP, AMMECR1L, ZC3H10, LIPT2-AS1, MLXIPL, RELB, ZNF699, DNPEP, CRAMP1, ZNF335, NANOGP8, BICDL2, GNB1L, NCDN, EDARADD, HNMT, STAC2,
ZNF420, TMEM130, PRELID3A, H2BC21, EBLN2, KCP, TMEM268, SLC35F6, ZNF865, UBXN6, L3HYPDH, CPNE7, TCAF1, SOCS4, HYLS1, CCZ1, SKP2, DDX56, MUL1, SPNS1, ZNF212, ALAS1, NXPH1, YTHDF1, NUBP2,
RAB23, ISOC1, TRMT6, SLC26A11, BICC1, ETFDH, TCN2, SUGP1, NCOA4, APEX1, CNNM3, VPS39, DGCR2, PLD5, MLX, PGBD5, RCCD1, HEXIM1, ZSCAN5A, IFT38, NLE1, TAFA4, PLCG1, CYTH2, GCNT4,
TENT4A, CDK9, PDCD4, OTUD3, TEC, PI4KB, ZBTB1, SDF2, BORCS8, ENTPD5, WIPI1, ARV1, IKBKG, LY75, AKAP19, C11orf65, PRMT9, MRM1, ZBTB34, NOC4L, ETNK2, NAGLU, RMI2, FHIT, SLC30A9,
SPRY1, IFT80, NDUFAF5, SH3GL2, YIPF2, AASDHPPT, FGD1, KCNT2, KCNG3, MAML3, ELP4, URI1, INTS12, TNFRSF11A, ERCC6, MXRA7, RNASEH2A, TICRR, ADGRG2, LASP1NB, KCTD17, NBN, FAM219A, SLC35E4, KLHL25,
DMAP1, SH3BP5L, ZNF44, SAXO2, RITA1, SHPK, LGALSL, ZFYVE28, NPIPB5, MADD, HSD17B6, KDM4D, ZBTB8B, UBQLN2, DEPDC4, TM9SF3, IFIT5, RIT1, ACTR1B, COPS9, CTDP1, WBP1L
